GSE139016 0 V 1 DISULFIRAM HUMAN
Homo sapiens, Enrichr library RummaGEO DrugPerturbations 2025

Study: GSE139016
Set type: genes differentially expressed after treatment with a drug or compound
Resource: https://rummageo.com/

Up-regulated or higher (1367):
BAMBI, TAMALIN, ASPNAT, PTH2R, CEP135, MACROH2A1, GABRQ, ARMH4, MSRA, MYBPC2, BRME1, MOB3B, ELMO1, TMEM108, MTM1, FRY, ZNF445, VMA21, SPRING1, ZNF117, OR2W3, PHF21B, GBA2, FAM241B, MSI1,
MOCS2, MLC1, CRISPLD1, CALM3, FAM181B, SORBS3, SECISBP2, MRFAP1, STAU2, IGSF8, RGS12, PKNOX2, CCDC47, ZSWIM5, MAGED4, PTPRA, AJAP1, STK40, PROM1, SLC35F1, AK4, FAM171B, NCAM1, PTN, LOC102724652,
CACNG8, SFRP1, LRRC14, PALD1, SCN1A, TMEM127, MOCS1, C1QTNF4, PIGF, ZNF43, TAGLN3, ZNF689, GNAZ, ATP6V0A2, USP46, NEURL1B, RNF175, ZNF266, PABPC5, GPM6A, RARS2, ZBED1, KBTBD4, LCTL, JAZF1,
TRIB2, PPT2, CAB39L, PLEKHB1, DUSP28, LRPAP1, ZNF726, AMPH, KCNS3, RASGEF1C, TNN, FAM13C, GDF11, SUCLA2, TMBIM6, NKIRAS1, TCERG1L, ATP2B4, ELFN1, GPR162, ASIC4, PLCE1, SLC16A2, CACNG5, ADGRL3,
MARK1, FIP1L1, C1orf115, RBPJ, MYO16, ALDH1A1, RCAN2, IFNAR1, DAB2IP, COX20, EPCIP, LRRC55, AP3M1, RNF157, TMEM164, CFAP300, RBFOX1, NTNG2, ADGRA1, LMO4, CTNNB1, CCDC97, MCUR1, SMPD1, SLC1A3,
ENC1, ATP6V1B2, B3GALT2, UNC119B, THEM4, QKI, BMPR1A, ST8SIA4, MVB12B, TOX3, TLE5, PCP4, UBXN2B, POLR2B, RAB15, ZNF254, UNC5C, GLT1D1, IL18R1, GAB2, SSBP2, ZDHHC15, KANK1, PTDSS2, ZNF765,
NXPH2, CTBP1, MATN2, DPY19L3, HAPLN3, RNF19A, TP53I11, TUB, SPRY4, TLE2, GALNTL6, PHC2, DLL1, ATP9B, SPCS2, KCNA2, ACYP2, PLA2G7, VEZF1, UBAC2, PAQR8, CACNG4, RAPGEF1, ZBTB47, KCNF1,
CCNC, ZNF385A, PTPRT, AZIN2, SMIM8, JAM3, SYT16, TSPAN12, SLITRK3, MMUT, RLIG1, FDFT1, ZNF492, ANKRD6, HSPA13, PPP1CC, RABGEF1, RTKN, FAM89A, KRR1, CCDC121, SYN2, SHROOM2, FGD5, GNG7,
EDA, SPRED3, KLF3, PDE7B, RADX, PCDHGA7, BEX4, KCTD20, TRIM49B, TRIL, HES6, IL1RAPL2, TMOD2, SLC44A5, TUBB2B, ZNF559, NECAP1, POLR2M, RIMBP2, CXXC4, CRMP1, TNS1, KAZN, FAABTP, TMEM255A,
SCN4B, NOVA2, FBXO10, SLC35E2B, TCEAL2, RABEP2, WDR45B, SCN7A, NBEA, NFIA, DTX1, DCC, CSPG4, TBC1D14, ZNF304, AKT2, SEC63, CHST6, WSCD1, BMP8B, HAS2, ZNF185, KLKB1, GDPD2, CREB5,
KPNA5, THBS4, NHLRC3, HDAC2, MARCKS, TCF12, MYH7, ZNF510, ZNF780B, AIF1L, ZFAND4, FAIM2, NTN1, CLCN4, P2RX7, PTGR3, SCN8A, RIMS3, CHRD, APBB1, ZNF24, TIMP4, PIANP, KPNA3, SPESP1,
TMEM169, KCNJ16, BASP1, SLC35A5, MAF, EXOC1, ZNF568, SLCO3A1, HLA-DRB4, GRM3, C5orf15, PROX1, RNASE3, CORO2A, METAP2, SV2C, ZNF785, RCN1, VAX1, ZBTB8B, CCDC127, MAGEL2, SNTG2, ING3, ARHGAP33,
EFS, SEPTIN2, ARFGEF3, LRRN3, ST6GAL1, ZNF362, B3GAT1, LRRTM3, CD83, REEP2, NFASC, CKAP2, HAP1, SCN3A, ZNF302, CELF2, FBXL19, EPB41L3, KCNH8, FGD3, PALM, RGMA, RAP1GAP, ARHGEF10L, CHL1,
LIMCH1, MTCL2, CCDC149, WNK2, EYA1, TRPM8, E2F5, RHOB, SEMA4D, IGSF11, CX3CL1, TMEM132D, CIART, CNIH2, FRRS1L, MYH14, CACNG7, PCSK1N, ALG9, RHBDD1, LRRN2, RAB8B, SPATA6, CDK14, INPP5F,
CHRM3, SLC9D1, TRPC5, SFRP4, PRR36, TESK1, SEC61A1, ZNF521, FAM234B, RALGPS1, KAT2B, AMIGO1, PHLPP1, IRS2, NPY5R, ZDHHC22, KLHL42, PHLDA1, ZNF578, TMEM170B, SH2D1A, CHRM1, HCN3, RRAGD, ADIPOR2,
HUNK, DCHS1, SLCO1C1, ZNF100, DNAJC14, ACAP3, CACNG1, CDO1, ING1, PCNP, GRB14, GOLGA1, LIG4, GABRB3, LGALS12, CAMK2N1, HACD3, CENPVL3, FABP4, AUTS2, KNDC1, COMMD3-BMI1, SYNDIG1, B4GALT2, MTMR12,
CLIC6, FXYD7, FMR1, DPYSL5, IL1RAP, SOX5, RSF1, DGKG, CD164, TRIM24, SHD, MEIS3, RNF182, LRRC3, PMF1-BGLAP, RANBP9, ASCL1, RBSN, ATP13A5, TADA2B, FXYD6-FXYD2, NFATC1, FAM13B, PHC1, DTNB,
ZNF26, MAGEF1, TBL1Y, FAM217B, UBXN2A, GRIK3, SAP30L, SYT12, LHFPL6, JAKMIP2, KIFBP, B3GNT7, KCNT2, NRCAM, CACFD1, MAN1C1, BBOX1, ZNF551, PCDHB2, FZD9, NXPH3, BCL11B, RNF141, SETD9, TMEM185A,
PHF20L1, BLMH, RHOBTB2, RFX4, CC2D1A, SPPL3, IGSF22, SLITRK5, HEXIM1, STMN3, KIAA0319, ZNF197, ZNF334, PLPP5, ID4, EFNB3, TRIM3, INTU, PTOV1, PNMA6A, ZNF219, MAP4K4, UBIAD1, RNFT2, TRIM9,
ADGRL1, POLN, DGCR2, CREB3L4, TMEM132C, SESN3, RABEP1, PLXDC1, PLXNA2, ETF1, DSC3, INPP5A, USP49, MSMO1, SEPTIN3, PCDHAC2, MAGED2, ELOVL3, DIPK1B, GAS1, CMTM5, APLP2, SV2A, NNAT, UST,
MMP17, C3orf70, PRELP, TMEM175, ARK2C, PEAK1, SCAPER, KLHL14, ATP13A1, FAM184A, CBLN2, MPP2, ZNF660, SELENOK, TM9SF2, PYCARD, GABRA3, CSMD3, CANX, RGL4, IDH1, PCDHGA3, CERS4, CASKIN1, PARD6G,
ARB2A, PCDHGA4, ATRNL1, PGM2, ZDHHC14, STIM2, EML5, NLGN3, NYNRIN, TRAF4, RAB3IP, CEP162, NELL1, EPN2, MAP3K1, TMEM38B, CHADL, PER3, ANKRD44, SCARB2, GNAL, RELL1, CYTH2, PCDHGA9, GDF6,
SPRED2, BARHL2, HMGCR, CD302, PLEKHH1, GPC2, PJA1, TMEM200C, CGN, INKA2, KIF1A, MOGAT3, C11orf24, MFAP3L, DLL3, NCALD, FBLL1, RXRA, C6orf62, ZNF704, SCRN3, DGAT1, FAM120AOS, GALNT15, PGM1,
RAB9B, KIF21B, COPS7A, POMGNT2, UBASH3B, CHST11, TSPYL4, PLAAT1, MCTP1, ADGRB1, GPD1L, NKAIN1, TEX14, ADD1, VARS2, CADM3, SBK1, DNAJC15, MCAM, MMAA, PNMA8C, TMCC1, NRXN2, WFS1, APBA1,
CHRNA4, FOXB1, SCHIP1, SOX21, DYNLL2, NLGN4X, KCNJ9, LRFN3, GPR139, FAM184B, ZNF467, CECR2, SCUBE3, CORO7-PAM16, PDZD4, SMARCE1, GJD3, ARHGEF7, LMTK3, SORBS2, SMIM10L1, DNAJC5, NOVA1, BEAN1, NCK2,
SPTSSB, DAG1, MTURN, PIEZO2, PMEPA1, PCDHB3, CHAMP1, BMPR1B, ZNF439, AGTPBP1, ZNF160, POMT2, RAP2A, PIGU, METAP1, PGGT1B, TLK2, SRSF6, ZNF579, SNX3, BORCS7, KCNJ8, GRK3, LRRC4, SLC9A2,
LYPD1, ITM2C, ARMC5, NDFIP1, PLPPR1, GOLGA7, GABRB2, ZIC3, TSHZ1, CORO2B, PMP2, PDE1C, SLC22A17, ELOVL5, TMEM229B, INSIG1, RPRD1A, CDYL, ETV1, RHBDF1, CDC40, ZNF583, ARHGEF5, ZNF420, FAM131B,
PCDHB10, LSAMP, ZNF664, KBTBD6, WLS, VWA5A, ADAMTS14, SQLE, PXYLP1, TPPP, LEPROTL1, ZNF708, FBXL3, UBL3, MFAP3, EXTL1, ELAVL4, PRKAA2, ADRA1B, ADRA2A, WDR49, DPF1, S100B, DHRS13, ZNF275,
WASF3, LHFPL1, ABHD5, UBE2D4, ACER3, ADCY1, RGPD2, AK9, EPB41L1, PURG, TSPAN18, PRIMA1, SLC23A1, GOLM1, MAP6, IGSF9B, NAALAD2, ADCY5, PWWP3B, BMP7, TP53TG3F, APH1A, ZNF682, PPP1R1A, TBC1D19,
PTPRD, MCF2L, ZCCHC24, CD99L2, CADM4, KBTBD8, FBXO3, MORC4, ZHX2, NCOA1, ZNF415, SLC45A1, ARHGEF11, PREX2, RGS17, NTM, KCTD6, DNMT3A, MYRF, REEP1, ATF7IP2, MAPRE3, PDE9A, ZFTA, SOX11,
CALCRL, SLC25A44, BMX, TRIM67, RGS7BP, DACT3, SORCS3, LMF1, PGCKA1, TFG, NUDT3, GRK4, SLC45A4, CLDN2, BRPF3, DHCR7, FBXL7, OLIG2, CDC7, NMU, GPAT4, DCAF4L2, ADGRG1, INSR, FAM222A,
TMX2, LZTS1, TSHZ3, PCDH9, ZNF320, MAPK4, PABPC1L2B, SNX4, SLC1A4, SPRYD7, ZNF189, RAB10, MANEA, GPR137, CDH4, CYFIP2, GAL3ST3, SOBP, TMEM198, ZEB1, SARAF, SEMA5A, SESN2, GNAS, TYRO3,
TMEM47, DYRK4, NLGN2, ADAM22, TSPAN3, ARHGEF2, CYP4V2, LMBRD1, ZFP3, CDC50A, FBN3, PCDHGC5, LRRC75A, FAM162B, JPH4, SNX14, SLC40A1, LOXL3, GPC4, PCP4L1, ADAMTS12, COQ8B, KCNA6, LINGO1, FAM168A,
RASL11B, TMEM86A, PREX1, HS6ST2, ABLIM2, LRRTM2, ZNF71, SHANK3, ZIK1, UNK, EIF4G2, STXBP6, TGFBR1, PNMA3, ADD2, ZNF136, CTXND1, CTHRC1, FMNL3, GLTP, SLC35B2, PODXL2, JUND, OLFM1, ASTN1,
KLHDC8A, FBXO42, ARL4C, SCD, MLEC, S1PR2, NAA16, AREG, ZDHHC6, CADPS2, AFF3, SMOX, ABAT, CCNYL1, ANGPTL1, PDSS2, SGPL1, NAA60, SEMA6B, SOX1, PEA15, SPAST, ENPP4, LMAN2L, ARHGAP20,
COLGALT2, PKIB, ARNT2, SLC44A1, SMARCD1, NAP1L2, TMEM97, AGGF1, RPS6KA1, C1QL1, FAM171A2, DUSP16, FAM124A, DRP2, CHD7, ATP6AP1, VGLL4, BTG2, DMTN, TMEM222, SORCS1, LYPD6, APPBP2, CREBL2, TMEM68,
PAPSS2, NUDT4, ZNF92, PHF19, NRG3, GPM6B, GALNT10, NOTCH2NLC, DACH2, SLAIN1, SPRY1, FAM219A, COL19A1, ZNF853, GRID2, ZFAND3, NR2F1, EVC2, MAMLD1, STX12, HENMT1, DHX40, SEMA5B, ASCC1, E2F6,
MACO1, SLC44A2, ZNF45, LARGE1, ZNF527, PALLD, POU6F2, CA10, RASSF2, MEGF9, RTN4RL2, PCDHB15, MMP15, L3MBTL4, DOCK3, LRRTM4, KIAA0319L, DNAJB2, DDR1, SPOCK3, OBI1, RNF130, FADS2, MERTK, LRFN2,
TMEM248, RNF40, SOX2, RET, LPCAT1, THY1, TMEM201, PLCL2, INAVA, FLOT2, SC5D, PSRC1, STIMATE, CDC42SE1, EIF2AK3, TEX29, GALNT8, EEF1AKMT2, MYORG, GIT1, TCF7L2, ADGRB3, PARP8, SLC39A6, VAMP7,
NTRK3, MEGF11, DENND2C, NOS1AP, FBLN7, E2F2, LGALS8, CTNNBIP1, FBLN2, SLC48A1, TXNDC15, DIS3, ZNF782, FAM76B, CARMIL1, SPPL2A, LEF1, LRRC8C, SKA2, FBXO25, PRAME, CHI3L2, MMP16, ADAMTS9, HSD17B4,
RAB14, ZNF776, OPCML, C11orf58, TMEM131L, NDFIP2, MTSS1, EPC2, ATPAF1, FAM135B, UBTD2, MC5R, ACKR1, FGFBP3, ADCYAP1R1, PLXNA4, TWF1, GRID1, TXLNA, GLP1R, DNAAF3, SERTM1, ZNF35, TSC22D1, MBOAT2,
CCDC136, FGF11, LGR5, OCIAD1, PLXNB3, ACVR2A, DPYSL2, KIF15, INSYN2A, RAP2B, MMP24OS, ZNF671, SHF, ZNF385D, FIZ1, BRSK2, PCDHGB2, PCDH17, MGAT4A, HMX1, SATB1, B4GALT6, DSCAML1, ZNF473, NXT2,
DCLRE1A, PPP2R2A, PCDHA6, SGK3, KCNIP2, CLOCK, ETV5, PPP2R5B, FAT3, ZNF154, ZDHHC2, B4GALNT4, ATP8A2, MMD2, ZNF738, POU3F2, FAM169A, PCDH1, DNPEP, CCDC160, SULF1, SLC7A8, RNF128, SLC19A1, PIGM,
UBE2E2, SLC49A4, CNTN1, POMGNT1, LPL, CLSTN1, RBBP4, RAD23B, PCDHB11, GPR155, FGF10, DNAJC18, ST8SIA5, AMOT, CLSTN3, USP11, ARL5A, LRRC18, GPC1, SRSF12, DHCR24, POU3F3, TCEAL7, TMEM140, UBQLN4,
HMGCS1, KLHL32, DAZ4, KLHL13, TRIM48, LZIC, RTN3, NEXMIF, SLC39A7, FMN2, SPART, HPCAL4, CDIP1, EIF4EBP2, CRHR1, STARD3NL, PRMT2, DPP6, SRR, LRCH2, GAREM2, SRP72, TNFAIP6, SALL1, PROC,
BTBD17, SCN5A, SOX8, LRRC3B, SYP, THRA, PPP2CB, SLC26A2, GLO1, ATP1B2, OSBPL10, RIMS1, ZNF470, ZNF84, UNC119, SNN, SOAT2, PAG1, PARM1, PCDHB16, DCUN1D4, FRMD5, ZNF423, KIF5C, RAB39B,
RNF180, NAP1L3, CHST8, LDOC1, C2orf76, MVK, LIPE, SYT6, PIP5K1B, VANGL2, TM9SF3, PKDCC, ZNF582, GAREM1, KIAA0232, DPF2, AQP7B, OBSL1, SEPTIN4, CAPN5, BTBD9, ICA1L, SYT17, AKIRIN2, ZNF519,
RMND5B, CCDC82, DGCR8, PNMA8B, DGKI, ZBED5, TTC9, DTNA, DCUN1D2, KIAA1143, SNX10, ABCG4, TXNL4A, RBM22, IKZF4, MGMT, SLC1A2, FAM222B, GPATCH11, PLXNB1, CHIC2, LGALSL, TEX13D, PDIA6, ERGIC1,
DBI, OTUD6B, PTPRZ1, SARM1, SH3KBP1, RALGPS2, PLPP3, PCDHB14, PLCXD1, REM1, POLDIP3, DAZ2, SEC61A2, TSPAN33, PDIK1L, TSPAN11, ADGRB2, SLC29A4, ITIH6, LDLRAD3, ATAT1, MMAB, EHMT2, PARD3B, PRKCZ,
ITGB8, RAB6B, BACE1, EPB41L4A, MRS2, IER5L, NEO1, CACNB4, MAGI2, CNTFR, TAPT1, ABCA2, LRRN1, AGPAT1, POU3F1, GDI1, NGRN, ARMC12, VAT1L, RORA, PLA2G2A, KDELR2, ACSL3, PEG3, TMEM45A,
VEGFD, ARHGEF9, SLC8A3, OSTM1, MDFI, SYT9, GPR50, ZNF331, ZNF429, NCDN, C1orf226, KALRN, NR4A1, ZBBX, PTPRU, SERP2, SHOX2, PPP1R9A, FYN, SPRY2, PLD3, C6orf118, CEP63, HAUS3, PDE10A,
SLC41A2, GPR153, AMER2, TMEM94, VBP1, NES, NBPF1, CD200, ZNF180, ANKS6, ANKRD10, MAPT, PIK3R1, NR0B1, ZNF268, GRIK4, WFIKKN1, CSGALNACT1, TMEM163, GPLD1, ATP6V0E2, PGR, DOLPP1, DGAT2, ZNF395,
SLC25A23, C10orf90, SALL3, GATM, ZFP14, SLC4A8, STRBP, ZNF235, DTX4, ARVCF, RHBDL3, DYNC1I1, ZNF649, DERL2, HIP1, ZDBF2, GNA11, ZNF347, BNIP3, SCG3, CLPTM1, CCKBR, TNFRSF21, ITGA7, PNMA2,
PELI1, KLHL29, ZNF606, EMP2, SDC3, ZNF595, DPYSL4, ZNF444, DCHS2, CERS1, MAB21L1, SYT13, CNTN6, SGCB, LAMP1, PPM1L, TUBB4A, ZNF620, MYCN, XYLT1, EPHB3, AGAP1, JAM2, PCDHGB3, BACE2,
GASK1A, ACKR3, PATZ1, EXTL2, BAALC, CHSY3, LINC02798, SOX6, LYRM2, EMC10, SALL2, TMEM165, COBL, PNMA8A, SLC4A4, MAP7D2, TFCP2L1

Down-regulated or lower (1413):
OSTF1, YBX2, ACTR10, HOXA11, TMEM123, RASGRF1, NUP62CL, DRC4, RTL3, TRPA1, BET1, TRIM38, BNC2, POTEF, ATL1, DHTKD1, KLHDC4, TMEM144, GTF2E2, ARID4B, RRAS, CDIN1, PHKB, DRC10, HOXB9,
RASSF10, UTP6, RAI1, CPT1A, PPP1R13L, PFKP, CRNKL1, MEIS2, DLX1, KLF14, STK35, SNAP47, PDZD7, UBA2, ACTA2, CTDSPL, BEGAIN, UAP1, EIF2S3, STK11, RFTN1, TMEM43, CALHM2, ETFA, THOC2,
MGAT4B, STAT6, SERTAD3, TPCN2, ARSA, CSNK2A2, PLCB3, SMKR1, ARMC9, RWDD4, RPGR, ESYT1, SAMD11, SH2D5, STYX, RBP1, VASH2, SMAD7, PARVB, QSOX1, ABI3, JPH2, NAP1L5, CXCL10, CTF1,
CLSTN1, CDH18, GNGT2, HPRT1, SLC16A4, AATF, ANKRD11, NQO1, CTBS, PKN1, CDA, ABCC3, CSRP1, UNC93B1, ACD, CUBN, COPS3, RASGRP3, BAIAP2, ASS1, FBH1, PRELID3B, NTF3, SBSPON, FLII,
VNN1, ROBO4, HOXB2, PSCA, FEZF1, NLRP1, PHLDB2, VPS37B, FBXL8, MEOX1, ANKRD26, BTBD19, TWIST2, CITED2, CCNG1, DMRTA2, STYXL1, C1QTNF7, FGF5, PSMD5, CDKN2A, DCAF4, AMFR, ABHD12, CCL2,
PCSK9, ICAM3, ANXA2, FAF1, ANKRD29, PROSER2, DACT1, RBPMS, CHRNA9, SH2D4A, HAPLN1, TBC1D10A, TMEM52B, H1-0, PPP1CB, EEF1AKMT3, ADAT1, SNAPC1, SLC35E4, NUP43, GPR68, ASL, GNG2, RTL10, POLR2C,
PKP3, TSPO, HNRNPA1, ZSWIM1, CFL2, HAUS4, TOMM34, HIBADH, POU4F1, POU2AF2, BCAR3, STEAP3, XG, SP9, DLST, TRIM47, LSM14B, ZNF883, MOV10, PARP10, BOK, MRPS27, MVD, PRSS16, COQ8A,
VASN, IKZF3, CAAP1, PTGDS, TMCO4, PTPRA, OR51B5, HOXD3, EIF3C, S100A6, FAM24B, PRMT2IP, SLC38A7, LRPPRC, SSX1, NRSN2, GNG4, PITRM1, KRT32, FASTKD5, WDR75, HMG20B, KCTD9, PLIN3, RGS9BP,
POSTN, C14orf93, LMLN, TGFBI, TCEAL6, MFSD12, ZNF560, TMC6, HIVEP3, TAF4B, STK38, ATG7, CAV1, PRPS2, ST6GALNAC6, HTATIP2, SLC38A4, RANGAP1, USP44, GRK5, HPS3, METTL1, LOC102724560, OPTN, PERP,
SACK1G, PTHLH, NIBAN2, ANKRD24, KIF20B, OSBPL3, MSL3, C11orf68, RTF2, MAPK12, STK17B, CCT8, ASNS, KDSR, CCDC125, TMEM119, RNPEP, RASSF6, ARHGAP29, NXN, FXR1, LGALS3, DVL1, FGFBP1, DNTTIP1,
CXCL11, ATXN3, CUL1, OSR2, LYPLA2, KARS1, APOL1, STAMBPL1, TCIRG1, EHHADH, CNFN, TRIM56, H1-3, SLC37A1, MGARP, MNAT1, MRGPRF, RELB, SPATA20, MFAP4, WARS1, BFSP1, BZW2, HOXA6, DLX2,
OS9, GGA1, SOX12, SLC25A3, SYT1, PEAR1, ST13, PHAF1, GPAT3, TRMU, ARHGDIB, ZCCHC3, QARS1, SLN, KCNN4, LRRIQ1, BMP6, PARD6B, SLC25A12, TPM2, SLC12A8, THEMIS2, PCED1B, CD24, HOXC10,
MGST1, GPR20, MAP3K8, ARHGAP45, PLEKHN1, POPDC3, LARGE2, TAF1A, FCF1, EMILIN1, EBI3, SCUBE1, DENND3, FANK1, NHERF2, LRATD2, AGA, EREG, VPS25, ROBO3, SNX5, BPNT1, LARP1B, MLLT10, GALNT6,
FOXF1, SCO2, ACOT4, GALNT5, BANK1, CEP43, FLYWCH2, RRAS2, ARPC1B, RIN2, SLC22A31, STEAP1, CDC42EP1, UBOX5, EFHD2, TRIB3, SYTL3, CALM2, BCAR1, SSPN, NFE2L3, OCEL1, AK1, ITGA4, ARHGAP9,
WDR90, DNAJC4, MAFK, HTR1D, BHLHE41, PROCR, GUSB, CREB3L1, STAC, CASP4, MRPS18B, DEPDC7, CDK7, HSD17B8, SRPK1, DHRS4, ACOT9, RAB29, EIF4H, LGALS1, EZR, TOR4A, KRTAP2-3, RNF115, BCL10,
MAGEA3, FOXQ1, DPP4, TSFM, SP8, PRDM13, SLC2A4, LRRFIP1, COBLL1, MLPH, HOXD11, PLTP, BATF2, PECAM1, PADI3, F3, CILP2, ERC2, NR2F6, DKK1, RNF166, SETD3, GDI2, ACCS, AP3D1,
ICAM1, BCAS4, ARFRP1, FOXA2, SH3BP5, MAP3K21, RSPRY1, B3GALNT2, DPT, FZD8, MXRA8, MRPL13, WDR41, AMMECR1, TAX1BP3, SRP54, PDCD1LG2, MAP10, PRKD2, CNN2, SELENBP1, MAP1LC3B, TBC1D20, EXT1, PML,
C21orf91, WDR43, RBPMS2, STOM, DGLUCY, BCL11A, TBX1, HOMEZ, C12orf75, FOXC1, NEXN, EIF3B, COQ9, SEC23A, FOXD1, HOXA13, DFFA, CTSK, NUP85, CTSS, ENKD1, L2HGDH, UNC93A, GABPB2, RAB32,
RBKS, LAMC2, AVIL, LHX9, SEMA3C, LDHD, PAPLN, TIMM17A, PARP3, HEXA, THSD1, COG1, SLC9A7, TFAP2C, VIPAS39, GAS6, RPRD1B, AP1G2, EFEMP1, SRPX, OTUD5, PTPN2, MLKL, SPANXA2, HOXB8,
CD55, ARRDC2, LOXL1, PLS1, PAEP, TFPI2, ARAF, PABPC4L, PFKFB3, LRRC17, TFR2, HOXA9, KRT34, CLCF1, CDH11, ZNF133, MTFR1, CAPZB, IRAK2, PEX26, VEGFC, HBQ1, TFDP2, CXCL6, KLF16,
COL6A2, IARS2, TBX18, BMERB1, CHRM4, WDR59, PXK, NAA20, MTA1, EPHB4, GTPBP4, MRTFA, HPCAL1, HOXC9, KLK1, QNG1, NADSYN1, HHEX, GATA6, RBM24, APRT, ECSIT, DDB2, NME7, RSL1D1,
IRF1, PSORS1C1, CPZ, NLE1, VAMP3, TPD52L1, CCDC85A, PRPF40A, SYT14, SPHK1, CORO1B, PARP12, TRIM55, ZNF281, CDC42EP4, OXA1L, AXIN1, AHCY, PCOLCE, ZNF703, APOBEC3C, MMP7, PTER, RIGI, ITGA11,
TMSB4X, TFB2M, EGLN3, PPFIA3, ARCN1, EML3, CFB, AKT1, PRDM8, SYMPK, MOK, CNN1, SLC29A2, ARPC2, EIF2D, RHOF, EOGT, PITX2, PHOSPHO1, TARBP1, RBAK-RBAKDN, CASP8, RBMS3, TPM1, GRSF1,
HOXD13, IL1A, PPM1K, MICA, TMEM44, MAP3K7CL, TWIST1, DPYD, DOCK9, GNPNAT1, LOXL4, KRTAP3-1, NOX3, HOXD8, MOGAT2, COL7A1, TSPAN31, HSD17B2, AK5, TYSND1, HCST, KDM1A, VDR, COL18A1, FOXG1,
VSNL1, ITPR3, LDLR, SNX21, APMAP, NKRF, TMEM255B, IGFL2, FBLN1, CRABP2, SMAD1, AP4M1, MTPAP, SLC25A37, GSDMD, REC8, F2RL1, UBA1, LYPLA1, NHSL3, AQP8, ADIPOR1, IFI44L, TFPI, GLI2,
RGS10, TIFA, ETHE1, ZNF598, OSBPL1A, PPM1F, VAT1, RIPOR1, PDLIM1, GNL3, NPC2, IL34, HOXD10, GTF2E1, CDK4, SLC43A1, PRR5, GOLT1A, SLX4IP, ANKRD27, GALK2, PWP2, KTN1, TEAD4, TMEM25,
SFI1, MRPL30, PTPRR, ADORA2B, EXOSC7, IFITM2, DARS1, EIF3D, GPKOW, MC1R, TOP1MT, WNT5B, HOXA4, TTC19, PITX1, EDIL3, SLC6A15, NR5A2, CYP27B1, SPOCD1, NOG, HOXC11, TRIM59, CCDC122, SERPINB1,
ONECUT1, HACD1, CCNDBP1, FHOD1, RNF135, SERPINB7, FOXL2NB, LONP1, FBXO32, ITGBL1, SUCLG2, MICAL2, PAX9, NME3, SDR16C5, VAMP5, PDXK, GPR85, SLC16A3, AFMID, ALX1, HOXB3, HEBP1, FAM86B1, HOXB6,
PDHX, MCCC2, RBM25, CBFB, OXCT2, VRK2, UCN2, NUMB, ENTR1, MCIDAS, RUNX3, HSF1, EHBP1L1, TRIM11, KRTAP17-1, MECOM, ADTRP, AXL, ABHD14B, NINL, SYNGR2, NOL4L, FERMT1, MICB, ADA,
HNF4G, KCTD5, COX19, SPAG16, MEST, VASP, HOMER2, HMGA1, CSF2, SLC30A3, ZNG1A, TAGLN, NUDT21, HOXD12, TUBA1C, RASGRF2, DDRGK1, HIC1, MAX, ADSS2, SLC39A11, PHLDB1, MID1IP1, MYADM, OGFOD1,
NAE1, AMBN, C5orf46, TRMT1L, HCCS, IFT46, TCEA3, ABRAXAS1, GYG1, FOXF2, ACP6, ELOVL2, ANXA5, IL6R, MICOS10-NBL1, GBE1, SERBP1, ECHDC2, COCH, ZBTB7A, MKNK2, C1QTNF1, MVP, STRN3, TMEM171,
TGIF2LX, CMTR2, WNT2, DNAJB6, ADAP1, WARS2, MX2, EML2, MTNAP1, CPA4, TSPAN13, PTRH1, TRIM7, CPNE7, MSL3B, TRIP6, NKX2-5, CFAP251, RIPK2, FRZB, CACNA1H, SEPHS1, HADHA, GPX8, AJUBA,
ADGRL2, IRF2, SPNS1, ANK3, IFITM1, PAQR5, CTU2, OR51B4, PRNP, KLF10, DDX24, NKX3-2, ELL2, MYL12A, MTHFD2, EEF2, FTSJ3, NUP54, GUCY1A1, SCO1, NIPSNAP1, DRAM1, SLC7A5, TBC1D8, ELAC2,
STX3, TGM2, IL37, MTAP, HCN2, TCF25, FPGS, JADE2, ANXA1, CHMP4C, STX1A, PLP2, ACTBL2, SYPL1, GOT2, PPARG, ACY1, PPP1R12A, PXMP4, PSMB8, HOXA7, RAB3D, MYL9, WNK4, PDE5A,
PPM1N, ALKBH5, GFPT2, HLA-B, PCDHGC3, ZP4, HMX2, YARS1, ABLIM3, ACSF3, ZC3H18, CTSB, CYB5B, H2AC11, NUB1, ZNF474, IFNE, RAMP2, EVA1A, SLC25A24, MB, EIF3L, CPED1, TRHDE, SNX6,
GATA4, PIM2, CHDH, GJA3, SUPT16H, EMC2, EVPL, TLX1, VANGL1, RAPGEFL1, LPCAT2, PIEZO1, INTS13, NAMPT, TSPAN4, CYP2S1, RASL12, DHX34, NFKBIA, MYC, PDGFC, FSTL3, KATNB1, SUSD5, PRR35,
TTC7A, PPP1R13B, TBC1D25, PFDN2, MARVELD1, C6orf141, SYNC, NKD2, SEC14L3, PLA2G4C, CATSPER1, PPP2R1B, TRIOBP, IMPDH2, PSME2, CARD10, KIFC3, KRT15, NLRC5, CD248, NPRL3, IER3, PLA2G4A, DPP7, MMP2,
CAVIN2, FSCN1, ACAA2, ATOH8, HOXA3, TASP1, PDPN, NKX2-1, NANP, AGMAT, PLCB2, RAB34, PPP3CA, APOC1, HACD4, FDCSP, ERO1A, WNT5A, CAVIN1, XRN2, XKRX, CAV2, MEIS1, TRABD, MBTPS1,
SHROOM1, TBX20, ZNF280A, MAGEC2, IGFBP7, ASPHD1, SDHD, NKX6-1, GSKIP, KAT14, BTG4, RIOX1, LY6E, DRG2, PLS3, TNNT1, RAP1B, TMEM156, NTPCR, IFT74, NREP, PDLIM4, DOK4, EN1, DYNLT4,
CGNL1, SPG7, PGRMC2, DNAJC22, ATP6V0D2, DLX3, HHAT, CCL11, ZFYVE21, CFAP69, RECK, MBOAT7, RAB27A, KRTAP11-1, HHIPL2, PSMF1, TMEM230, NIP7, APBA3, IRX3, ATG14, PDLIM7, GRIN3B, PDK3, SYTL2,
POLG2, LPAR5, CCNO, ABCA4, SIX1, ANXA3, WDR37, SLFN12, ZNF581, TXNRD2, SLC33A2, KYNU, SINHCAF, LURAP1L, KAZALD1, C7orf57, C19orf33, RNLS, TACR1, HOXC4, CDKN2C, BAZ1A, GPR176, MYO1E, MRM1,
KDELR3, LYN, RAB5C, MED15, UBE2V1, MOV10L1, OPLAH, KCNK6, DNAJA2, P2RX5, GFOD2, MAML3, PAMR1, TRAP1, ARPC5, CLMB, H2AJ, CRLS1, POLR1F, JOSD1, DDX60L, WNT10B, HDAC10, TRADD, LASP1,
NUP93, CYTIP, PAX2, ANPEP, MYO19, IFT57, FAM241A, MUC7, SERTAD4, RANBP10, IL4R, MAPK11, PLSCR3, PKN3, PCBD1, PRMT5, RTN2, CLMP, ANKRD18A, F11R, KCNMB3, EIF2B2, GLIS1, MEIOB, DLX4,
TTC27, E2F4, HOXB4, RPL3, NUDT19, CYBA, HOXC13, FASN, IDH3B, TGFB1I1, UTP25, EMX1, PNPLA4, CACNG6, RBM20, LTBP1, SERPINH1, IST1, MROH6, GATA5, MTHFD1, ANAPC13, EIF3E, NCAPG, SF3B3,
TAF6, UACA, ARL13B, FTSJ1, GFM2, NPEPL1, RUMY1, UNC45A, CCDC71L, CAPN2, MYH13, FNDC10, AADAC, EMX2, PAWR, APOL3, SLC35G2, PMAIP1, DYRK3, CHAC1, FOSL1, LACTB, ARF6, WT1, CHEK2,
WNT1, TUBG2, AIG1, MSX2, DSTN, DALRD3, ZNF366, FERMT3, SRXN1, LBX1, THBS3, ENTPD8, AMPD3, TCIM, PLAU, HKDC1, DCLRE1C, LHX8, FOXL1, SKAP2, POLR1E, RPSA2, BECN1, RAC2, ARG2,
LRRC8E, SH3BGRL, RCL1, PNPLA2, ARHGAP24, GIGYF1, MAGEC1, RPL4, CHMP1A, TLX3, FKBP1A, EEF1A2, JUP, TEX36, PRKAG2, PLAC8, SLC2A12, METAP1, BAIAP2L1, PIK3CG, DDX42, FOXD2, PRDX5, GLDN, P3H2,
IGF2BP1, MKX, KLRG2, PALMD, DDX54, IVNS1ABP, DCAF6, NDUFAF7, MAPK15, PAAF1, FBXO31, IFI16, LRP11, DUS2, ADISSP, UCK2, AARS1, HTRA3, C15orf62, PPP1R3D, MAT2B, ZIC5, ZG16B, RASSF3, COTL1,
CHTF8, HOXD4, FOXL2, ESF1, TRMT6, TRPM4, ICAM5, TRMT2A, DDHD2, ACSL4, NOTUM, NOB1, IGFBP1, RBCK1, BEND4, SOCS1, DDR2, LGALS3BP, TLL1, YARS2, SDHAF4, EOMES, COL16A1, CCDC102B, TMEM243,
DNAAF2, HAND2, SMYD3, PIM3, DHX32, TEAD2, SIPA1, TEX13C, CABYR, MIDEAS, TAGLN2, TBX2, TOX, LTO1, CARM1, LIPG, SMARCD2, NMT2, ACKR4, DSE, TCF7, UPF2, ACADS, KLHL20, ZFAND1,
DHRS3, CCN2, VAX2, ERCC2, HMX3, SMC6, SPATA4, SDC4, PCK2, LPAR3, UCP2, AGAP3, VCF1, ZNRF1, CD109, CMTM7, TGIF2, TTC29, MYH8, DNASE1L1, GLMN, ADAM28, HMGCL, TRMT5, ULBP2,
FTCDNL1, RPH3AL, NUDT5, CHGB, HOXC6, PCDHA10, COLEC12, RTL8B, NLRX1, QPRT, TNFRSF8, HNMT, IL4I1, VPS16, NMRK1, COPS8, PLEKHA6, SAMM50, HSPB6, CLTCL1, MNX1, EIF3H, CNDP2, WTAP, SNUPN,
TMEM35B, GPR62, ANXA4, DUS4L, C20orf141, GALE, HOXB13, VPS35, TTLL12, ADGRA2, C20orf96, TTC12, NADK, CPNE8, SH3BP1, SLC2A4RG, HOXB5, PITPNM2, JCAD, THOC6, LRRC26, KIF17, ONECUT3, KCNH8, OSBP2,
LDHA, ST6GALNAC4, FEZ2, EPS8L2, DNAJC12, NFS1, TRABD2A, SIGIRR, REPS1, DNAAF3, CXCL5, GULP1, B3GNT9, DDX27, RCC1L, YDJC, ST3GAL4, FLYWCH1, SLC3A2, HOXC5, MAP7D3, TFB1M, LMCD1, USP45, PDGFB,
OSER1, CDIPT, ARHGAP18, MPV17, GALK1, TRAF5, PSMB9, GCH1, LY6K, RASD2, ARHGEF28, AP5B1, PSME1, MAVS, ANKRD18B, ZFHX4, BHLHE23, TNFRSF10B, GLMP, HOXC8, FAM227A, HECW2, IL32, RIPK4, CCL7,
IL15RA, SSTR2, ZBTB7B, LRIF1, TPD52L2, SEC14L2, GCA, TGFB1, PLEKHG3, ALDH3B1, PSKH1, HAGHL, APOBEC3G, CDK10, COLEC10, A4GALT, BST2, HBE1, CROT, SAV1, NPAS1, ABCC1, TLNRD1, RFLNB, GBP1,
LRRC15, C8orf88, PRICKLE3, PSME3IP1, GART, FABP5, GBP2, CAPZA1, VIT, CEP70, ELF4, TYW3, H3-7
